Organism: Homo sapiens
Source: Enrichr library LINCS L1000 Chem Pert
Set type: genes differentially expressed after treatment with a drug or compound
Resource: https://clue.io/

Up-regulated or higher (74):
- JPT2 (Jupiter microtubule associated homolog 2)
- HSPG2 (heparan sulfate proteoglycan 2)
- NUP214 (nucleoporin 214)
- CDC14B (cell division cycle 14B)
- SLC38A6 (solute carrier family 38 member 6)
- IL21R (interleukin 21 receptor)
- AP1M2 (adaptor related protein complex 1 subunit mu 2)
- NAXD (NAD(P)HX dehydratase)
- ENPP1 (ectonucleotide pyrophosphatase/phosphodiesterase 1)
- ARHGAP26 (Rho GTPase activating protein 26)
- KRIT1 (KRIT1 ankyrin repeat containing)
- EIF4B (eukaryotic translation initiation factor 4B)
- L1CAM (L1 cell adhesion molecule)
- BAP1 (BRCA1 associated deubiquitinase 1)
- GLI2 (GLI family zinc finger 2)
- CYLD (CYLD lysine 63 deubiquitinase)
- GOLGA2 (golgin A2)
- PLP1 (proteolipid protein 1)
- AASS (aminoadipate-semialdehyde synthase)
- SLC30A10 (solute carrier family 30 member 10)
- TMT1A (thiol methyltransferase 1A)
- DTNB (dystrobrevin beta)
- PLSCR2 (phospholipid scramblase 2)
- DSG2 (desmoglein 2)
- DNTTIP2 (deoxynucleotidyltransferase terminal interacting protein 2)
- CAPZA2 (capping actin protein of muscle Z-line subunit alpha 2)
- CCHCR1 (coiled-coil alpha-helical rod protein 1)
- CREB3L1 (cAMP responsive element binding protein 3 like 1)
- PTMA (prothymosin alpha)
- HLF (HLF transcription factor, PAR bZIP family member)
- AKAP13 (A-kinase anchoring protein 13)
- HRC (histidine rich calcium binding protein)
- CPNE3 (copine 3)
- PLXNB1 (plexin B1)
- AAK1 (AP2 associated kinase 1)
- KBTBD2 (kelch repeat and BTB domain containing 2)
- MRPS16 (mitochondrial ribosomal protein S16)
- TCERG1 (transcription elongation regulator 1)
- CMPK1 (cytidine/uridine monophosphate kinase 1)
- SRPK3 (SRSF protein kinase 3)
- HTR5A (5-hydroxytryptamine receptor 5A)
- PLXDC1 (plexin domain containing 1)
- SLC26A1 (solute carrier family 26 member 1)
- RNASEH2A (ribonuclease H2 subunit A)
- EP400 (E1A binding protein p400)
- DYRK1B (dual specificity tyrosine phosphorylation regulated kinase 1B)
- ABI2 (abl interactor 2)
- ZNF839 (zinc finger protein 839)
- LINC01565 (long independently transcribed non-coding RNA 1565)
- RIMS2 (regulating synaptic membrane exocytosis 2)
- DDX31 (DEAD-box helicase 31)
- OPRM1 (opioid receptor mu 1)
- IGF1R (insulin like growth factor 1 receptor)
- AKR1C3 (aldo-keto reductase family 1 member C3)
- PTK2B (protein tyrosine kinase 2 beta)
- AQP1 (aquaporin 1 (Colton blood group))
- HEBP1 (heme binding protein 1)
- SERPINB3 (serpin family B member 3)
- DNAI2 (dynein axonemal intermediate chain 2)
- HLTF (helicase like transcription factor)
- H2BC8 (H2B clustered histone 8)
- PHGDH (phosphoglycerate dehydrogenase)
- LAMB4 (laminin subunit beta 4)
- CDH3 (cadherin 3)
- ADH5 (alcohol dehydrogenase 5 (class III), chi polypeptide)
- ATG9A (autophagy related 9A)
- ARID1A (AT-rich interaction domain 1A)
- SLC29A1 (solute carrier family 29 member 1 (Augustine blood group))
- NOTCH1 (notch receptor 1)
- PPP1R14B (protein phosphatase 1 regulatory inhibitor subunit 14B)
- CAPN7 (calpain 7)
- ICOS (inducible T cell costimulator)
- FBXO9 (F-box protein 9)
- PLSCR4 (phospholipid scramblase 4)

Down-regulated or lower (31):
ABHD2, ADCY2, ADRB3, AOAH, AP3S2, APOC4, ASGR2, ATP6V0A2, ATP8B2, BABAM2, BCAT2, BLOC1S1, CAPRIN1, CD40, CLINT1, CNTLN, CNTNAP1, COPB2, CYP1A1, DRD1, DVL2, ETV7, FAM135A, FUBP1, GABBR1,
HBS1L, HESX1, HPCAL4, LLPH, LSM6, TIMCC

Gene set: CPC006 SW620 6H-px12-30.0
